# Belumosudil_NCI-H23

Organism: Homo sapiens
Source: Harmonizome dataset Tahoe Therapeutics Tahoe 100M Perturbation Atlas
Set type: drug perturbation
Association: gene-drug perturbation associations by differential expression of gene following drug perturbation
Measurement: gene expression by RNA-seq

Belumosudil perturbation in NCI-H23 cell line (Tahoe Therapeutics)

Increased expression (100):
- IMMP2L (inner mitochondrial membrane peptidase subunit 2)
- HSP90AB1 (heat shock protein 90 alpha family class B member 1)
- EEF2 (eukaryotic translation elongation factor 2)
- PABPC1 (poly(A) binding protein cytoplasmic 1)
- HNRNPU (heterogeneous nuclear ribonucleoprotein U)
- THSD4 (thrombospondin type 1 domain containing 4)
- EEF1A1 (eukaryotic translation elongation factor 1 alpha 1)
- CMSS1 (cms1 ribosomal small subunit homolog)
- TRIO (trio Rho guanine nucleotide exchange factor)
- DNAJC5 (DnaJ heat shock protein family (Hsp40) member C5)
- NPM1 (nucleophosmin 1)
- PRKDC (protein kinase, DNA-activated, catalytic subunit)
- NHS (NHS actin remodeling regulator)
- EIF5B (eukaryotic translation initiation factor 5B)
- ZCCHC7 (zinc finger CCHC-type containing 7)
- AKAP12 (A-kinase anchoring protein 12)
- WWOX (WW domain containing oxidoreductase)
- SRRM2 (serine/arginine repetitive matrix 2)
- BABAM2 (BRISC and BRCA1 A complex member 2)
- SMYD3 (SET and MYND domain containing 3)
- ANKRD36 (ankyrin repeat domain 36)
- SET (SET nuclear proto-oncogene)
- KCNMA1 (potassium calcium-activated channel subfamily M alpha 1)
- RPL11 (ribosomal protein L11)
- TPM3 (tropomyosin 3)
- ERRFI1 (ERBB receptor feedback inhibitor 1)
- GRAMD1B (GRAM domain containing 1B)
- KTN1 (kinectin 1)
- ENO1 (enolase 1)
- RAD51B (RAD51 paralog B)
- HSP90B1 (heat shock protein 90 beta family member 1)
- NAP1L1 (nucleosome assembly protein 1 like 1)
- MYH9 (myosin heavy chain 9)
- SLC2A3 (solute carrier family 2 member 3)
- TFPI2 (tissue factor pathway inhibitor 2)
- ANP32E (acidic nuclear phosphoprotein 32 family member E)
- SNRNP200 (small nuclear ribonucleoprotein U5 subunit 200)
- NCOR1 (nuclear receptor corepressor 1)
- CAMTA1 (calmodulin binding transcription activator 1)
- HNRNPA1 (heterogeneous nuclear ribonucleoprotein A1)
- PLEC (plectin)
- EXOC4 (exocyst complex component 4)
- MSH6 (mutS homolog 6)
- THADA (THADA armadillo repeat containing)
- SMAD3 (SMAD family member 3)
- MDN1 (midasin AAA ATPase 1)
- GIGYF2 (GRB10 interacting GYF protein 2)
- TPM2 (tropomyosin 2)
- P4HA1 (prolyl 4-hydroxylase subunit alpha 1)
- RPL3 (ribosomal protein L3)
- CEP250 (centrosomal protein 250)
- LUC7L3 (LUC7 like 3 pre-mRNA splicing factor)
- CEP192 (centrosomal protein 192)
- VPS41 (VPS41 subunit of HOPS complex)
- NRDC (nardilysin convertase)
- ZBTB20 (zinc finger and BTB domain containing 20)
- CCT6A (chaperonin containing TCP1 subunit 6A)
- EIF3A (eukaryotic translation initiation factor 3 subunit A)
- ANKRD36B (ankyrin repeat domain 36B)
- CSDE1 (cold shock domain containing E1)
- AKAP9 (A-kinase anchoring protein 9)
- POLR2B (RNA polymerase II subunit B)
- HSP90AA1 (heat shock protein 90 alpha family class A member 1)
- APOLD1 (apolipoprotein L domain containing 1)
- XPO1 (exportin 1)
- EIF4B (eukaryotic translation initiation factor 4B)
- PPP1R21 (protein phosphatase 1 regulatory subunit 21)
- EIF4G1 (eukaryotic translation initiation factor 4 gamma 1)
- PA2G4 (proliferation-associated 2G4)
- PCBP2 (poly(rC) binding protein 2)
- THOC1 (THO complex subunit 1)
- TAS2R14 (taste 2 receptor member 14)
- ANP32B (acidic nuclear phosphoprotein 32 family member B)
- CENPP (centromere protein P)
- RSRC1 (arginine and serine rich coiled-coil 1)
- TSR1 (TSR1 ribosome maturation factor)
- HNRNPR (heterogeneous nuclear ribonucleoprotein R)
- SERPINA2 (serpin family A member 2 (gene/pseudogene))
- WDR70 (WD repeat domain 70)
- PDE4D (phosphodiesterase 4D)
- GMDS (GDP-mannose 4,6-dehydratase)
- MLLT10 (MLLT10 histone lysine methyltransferase DOT1L cofactor)
- PNN (pinin, desmosome associated protein)
- CENPF (centromere protein F)
- RABGAP1L (RAB GTPase activating protein 1 like)
- DNAJC10 (DnaJ heat shock protein family (Hsp40) member C10)
- HSPD1 (heat shock protein family D (Hsp60) member 1)
- AHCYL2 (adenosylhomocysteinase like 2)
- DENND5B (DENN domain containing 5B)
- SEMA3C (semaphorin 3C)
- CTNNBL1 (catenin beta like 1)
- HTATSF1 (HIV-1 Tat specific factor 1)
- EIF3B (eukaryotic translation initiation factor 3 subunit B)
- PCMTD2 (protein-L-isoaspartate (D-aspartate) O-methyltransferase domain containing 2)
- NUCKS1 (nuclear casein kinase and cyclin dependent kinase substrate 1)
- PDE10A (phosphodiesterase 10A)
- HNRNPA2B1 (heterogeneous nuclear ribonucleoprotein A2/B1)
- RSL1D1 (ribosomal L1 domain containing 1)
- KCNQ5 (potassium voltage-gated channel subfamily Q member 5)
- FTO (FTO alpha-ketoglutarate dependent dioxygenase)

Decreased expression (100):
- GAPDH (glyceraldehyde-3-phosphate dehydrogenase)
- YBX3 (Y-box binding protein 3)
- EGR1 (early growth response 1)
- OSMR (oncostatin M receptor)
- TXNRD1 (thioredoxin reductase 1)
- TMSB10 (thymosin beta 10)
- RAB7A (RAB7A, member RAS oncogene family)
- NABP1 (nucleic acid binding protein 1)
- TPI1 (triosephosphate isomerase 1)
- ARPC2 (actin related protein 2/3 complex subunit 2)
- HSPA5 (heat shock protein family A (Hsp70) member 5)
- NF1 (neurofibromin 1)
- RIMS2 (regulating synaptic membrane exocytosis 2)
- KPNA4 (karyopherin subunit alpha 4)
- ELL2 (elongation factor for RNA polymerase II 2)
- SMURF2 (SMAD specific E3 ubiquitin protein ligase 2)
- EML4 (EMAP like 4)
- VCL (vinculin)
- CAPZA1 (capping actin protein of muscle Z-line subunit alpha 1)
- PHLDB2 (pleckstrin homology like domain family B member 2)
- TM4SF1 (transmembrane 4 L six family member 1)
- MYL12B (myosin light chain 12B)
- WSB1 (WD repeat and SOCS box containing 1)
- NFAT5 (nuclear factor of activated T cells 5)
- FBXO11 (F-box protein 11)
- RPLP1 (ribosomal protein lateral stalk subunit P1)
- CDK17 (cyclin dependent kinase 17)
- ACTN1 (actinin alpha 1)
- ERO1A (endoplasmic reticulum oxidoreductase 1 alpha)
- MARCHF4 (membrane associated ring-CH-type finger 4)
- BBX (BBX high mobility group box domain containing)
- SLC4A7 (solute carrier family 4 member 7)
- POTEF (POTE ankyrin domain family member F)
- HLA-B (major histocompatibility complex, class I, B)
- MCL1 (MCL1 apoptosis regulator, BCL2 family member)
- SPRED2 (sprouty related EVH1 domain containing 2)
- CCNL1 (cyclin L1)
- VMP1 (vacuole membrane protein 1)
- RRM2 (ribonucleotide reductase regulatory subunit M2)
- TFPI (tissue factor pathway inhibitor)
- WNT2B (Wnt family member 2B)
- NFE2L2 (NFE2 like bZIP transcription factor 2)
- GNB1 (G protein subunit beta 1)
- FTL (ferritin light chain)
- ACTG1 (actin gamma 1)
- WWTR1 (WW domain containing transcription regulator 1)
- CLTC (clathrin heavy chain)
- MORF4L2 (mortality factor 4 like 2)
- RTN4 (reticulon 4)
- UBE2D3 (ubiquitin conjugating enzyme E2 D3)
- CALD1 (caldesmon 1)
- TUBA1B (tubulin alpha 1b)
- SLC38A2 (solute carrier family 38 member 2)
- GNAI3 (G protein subunit alpha i3)
- NUFIP2 (nuclear FMR1 interacting protein 2)
- PITPNC1 (phosphatidylinositol transfer protein cytoplasmic 1)
- CAP1 (cyclase associated actin cytoskeleton regulatory protein 1)
- PHLDA1 (pleckstrin homology like domain family A member 1)
- CSNK1A1 (casein kinase 1 alpha 1)
- PARP14 (poly(ADP-ribose) polymerase family member 14)
- IGF2 (insulin like growth factor 2)
- CRK (CRK proto-oncogene, adaptor protein)
- VDAC1 (voltage dependent anion channel 1)
- STC1 (stanniocalcin 1)
- YAP1 (Yes1 associated transcriptional regulator)
- RPL35A (ribosomal protein L35a)
- KLF7 (KLF transcription factor 7)
- ACTR2 (actin related protein 2)
- BRD2 (bromodomain containing 2)
- SRGAP1 (SLIT-ROBO Rho GTPase activating protein 1)
- NBEAL1 (neurobeachin like 1)
- ITPR2 (inositol 1,4,5-trisphosphate receptor type 2)
- YWHAB (tyrosine 3-monooxygenase/tryptophan 5-monooxygenase activation protein beta)
- ASH1L (ASH1 like histone lysine methyltransferase)
- ZMYND8 (zinc finger MYND-type containing 8)
- MT1X (metallothionein 1X)
- TPM4 (tropomyosin 4)
- CCND2 (cyclin D2)
- TAPBP (TAP binding protein)
- RPS21 (ribosomal protein S21)
- TIPARP (TCDD inducible poly(ADP-ribose) polymerase)
- GBE1 (1,4-alpha-glucan branching enzyme 1)
- CAVIN1 (caveolae associated protein 1)
- ICAM1 (intercellular adhesion molecule 1)
- LOC102724023 (glutamine amidotransferase class 1 domain containing 3B)
- MAP3K20 (mitogen-activated protein kinase kinase kinase 20)
- CDK12 (cyclin dependent kinase 12)
- HERC4 (HECT and RLD domain containing E3 ubiquitin protein ligase 4)
- ACTR3 (actin related protein 3)
- PFN1 (profilin 1)
- PLSCR1 (phospholipid scramblase 1)
- EIF4A1 (eukaryotic translation initiation factor 4A1)
- TUBA1C (tubulin alpha 1c)
- MYL12A (myosin light chain 12A)
- PTPN12 (protein tyrosine phosphatase non-receptor type 12)
- BZW1 (basic leucine zipper and W2 domains 1)
- PAFAH1B1 (platelet activating factor acetylhydrolase 1b regulatory subunit 1)
- ARF4 (ARF GTPase 4)
- ATP5F1B (ATP synthase F1 subunit beta)
- PDLIM5 (PDZ and LIM domain 5)
